Gene list: CPC004 HCC515 6H-dmbi-10.0
Species: Homo sapiens
Database: Enrichr library LINCS L1000 Chem Pert
Set type: genes differentially expressed after treatment with a drug or compound
Resource: https://clue.io/

Up-regulated or higher (49):
- ABCA6 (ATP binding cassette subfamily A member 6)
- ACTL6B (actin like 6B)
- APBA1 (amyloid beta precursor protein binding family A member 1)
- ARIH1 (ariadne RBR E3 ubiquitin protein ligase 1)
- ATN1 (atrophin 1)
- BCR (BCR activator of RhoGEF and GTPase)
- BMP10 (bone morphogenetic protein 10)
- CA14 (carbonic anhydrase 14)
- CASP6 (caspase 6)
- CBLL1 (Cbl proto-oncogene like 1)
- CCDC30 (coiled-coil domain containing 30)
- CLCNKB (chloride voltage-gated channel Kb)
- COCH (cochlin)
- CPD (carboxypeptidase D)
- DNAH3 (dynein axonemal heavy chain 3)
- DTL (denticleless E3 ubiquitin protein ligase adapter)
- DYRK2 (dual specificity tyrosine phosphorylation regulated kinase 2)
- EDEM1 (ER degradation enhancing alpha-mannosidase like protein 1)
- EHD2 (EH domain containing 2)
- ERG (ETS transcription factor ERG)
- EZR (ezrin)
- FSD1 (fibronectin type III and SPRY domain containing 1)
- GJB3 (gap junction protein beta 3)
- GOLGA2 (golgin A2)
- HAVCR1 (hepatitis A virus cellular receptor 1)
- HDC (histidine decarboxylase)
- HTR3A (5-hydroxytryptamine receptor 3A)
- IVD (isovaleryl-CoA dehydrogenase)
- KDM3A (lysine demethylase 3A)
- KDM4A (lysine demethylase 4A)
- KIF17 (kinesin family member 17)
- NPHP4 (nephrocystin 4)
- PATJ (PATJ crumbs cell polarity complex component)
- PGAM1 (phosphoglycerate mutase 1)
- PPARG (peroxisome proliferator activated receptor gamma)
- PRAF2 (PRA1 domain family member 2)
- PRDM16 (PR/SET domain 16)
- PRRC2A (proline rich coiled-coil 2A)
- RB1 (RB transcriptional corepressor 1)
- RPS6KB1 (ribosomal protein S6 kinase B1)
- SLC14A2 (solute carrier family 14 member 2)
- SPAG1 (sperm associated antigen 1)
- SULT1E1 (sulfotransferase family 1E member 1)
- TAF4 (TATA-box binding protein associated factor 4)
- TBC1D1 (TBC1 domain family member 1)
- TCF20 (transcription factor 20)
- TCF21 (transcription factor 21)
- TNK2 (tyrosine kinase non receptor 2)
- TRIM13 (tripartite motif containing 13)

Down-regulated or lower (29):
- CTBS (chitobiase)
- ATF7IP (activating transcription factor 7 interacting protein)
- CPSF6 (cleavage and polyadenylation specific factor 6)
- ACAA2 (acetyl-CoA acyltransferase 2)
- CSTF1 (cleavage stimulation factor subunit 1)
- DNAI2 (dynein axonemal intermediate chain 2)
- PDE4DIP (phosphodiesterase 4D interacting protein)
- PKLR (pyruvate kinase L/R)
- DLEC1 (DLEC1 cilia and flagella associated protein)
- RECK (reversion inducing cysteine rich protein with kazal motifs)
- CAPN1 (calpain 1)
- L1TD1 (LINE1 type transposase domain containing 1)
- H3C11 (H3 clustered histone 11)
- FMO2 (flavin containing dimethylaniline monoxygenase 2)
- COPZ1 (coat protein complex I subunit zeta 1)
- ABHD2 (abhydrolase domain containing 2, acylglycerol lipase)
- CDC27 (cell division cycle 27)
- L1CAM (L1 cell adhesion molecule)
- CRY2 (cryptochrome circadian regulator 2)
- ASGR2 (asialoglycoprotein receptor 2)
- ATG3 (autophagy related 3)
- BTD (biotinidase)
- CASP2 (caspase 2)
- SOX11 (SRY-box transcription factor 11)
- AP1M2 (adaptor related protein complex 1 subunit mu 2)
- CRTC3 (CREB regulated transcription coactivator 3)
- CREBZF (CREB/ATF bZIP transcription factor)
- HCN2 (hyperpolarization activated cyclic nucleotide gated potassium and sodium channel 2)
- CACNB1 (calcium voltage-gated channel auxiliary subunit beta 1)
